Organism: Homo sapiens
Source: Harmonizome dataset LINCS L1000 CMAP Signatures of Differentially Expressed Genes for Small Molecules
Set type: small molecule perturbation
Association: gene-small molecule associations by differential expression of gene following small molecule perturbation
Measurement: gene expression by L1000 assay

Increased expression (60):
KLHL21, CES1, KLF4, AKR1C1, NIBAN1, RBP4, GSTP1, GRIA2, MOK, PPARG, GCLC, ADH1B, ABHD4, ID1, CCNG2, ALDH3A2, TM4SF1, SLC7A11, CCL20, SFRP1, NQO1, TSKU, ABL1, TXNRD1, ASPH,
UGDH, PIR, 1060P11.3, CHRDL1, IL7R, MME, SRC, AKR1C3, AKR1C2, STC2, SEL1L3, TXN, GPX2, SSBP2, NQO2, CYP1B1, FABP4, LGALS3BP, PDHX, PDZRN3, MSX1, TALDO1, SPP1, EPHX1, ADIPOQ,
MAOA, TRIM16, KCNE4, TMEM47, SLC47A1, CEACAM5, ALDH3A1, FMO2, MDFIC, AKR1B10

Decreased expression (35):
- HMGCS1 (3-hydroxy-3-methylglutaryl-CoA synthase 1)
- DHCR24 (24-dehydrocholesterol reductase)
- CNN3 (calponin 3)
- SOX9 (SRY-box transcription factor 9)
- S100A9 (S100 calcium binding protein A9)
- S100A8 (S100 calcium binding protein A8)
- PEG3 (paternally expressed 3)
- CA2 (carbonic anhydrase 2)
- IDI1 (isopentenyl-diphosphate delta isomerase 1)
- CST6 (cystatin E/M)
- CYP51A1 (cytochrome P450 family 51 subfamily A member 1)
- GRB7 (growth factor receptor bound protein 7)
- TRIB2 (tribbles pseudokinase 2)
- SERPINA3 (serpin family A member 3)
- CALML5 (calmodulin like 5)
- ARHGDIB (Rho GDP dissociation inhibitor beta)
- GALNT3 (polypeptide N-acetylgalactosaminyltransferase 3)
- CSTA (cystatin A)
- KLK5 (kallikrein related peptidase 5)
- CD24 (CD24 molecule)
- HBEGF (heparin binding EGF like growth factor)
- SLPI (secretory leukocyte peptidase inhibitor)
- SQLE (squalene epoxidase)
- PLK1 (polo like kinase 1)
- CADM1 (cell adhesion molecule 1)
- TFAP2B (transcription factor AP-2 beta)
- DLK1 (delta like non-canonical Notch ligand 1)
- TMEM45A (transmembrane protein 45A)
- EZR (ezrin)
- VEGFA (vascular endothelial growth factor A)
- S100A7 (S100 calcium binding protein A7)
- CX3CR1 (C-X3-C motif chemokine receptor 1)
- CXADR (CXADR cell adhesion molecule)
- COL1A1 (collagen type I alpha 1 chain)
- DDIT4 (DNA damage inducible transcript 4)

Gene list: BRD-K07667918_linsitinib_HEPG2_24_h_1.11_um
